Beta-Estradiol 3-Benzoate-2 mg/kg in Corn Oil-Rat-Liver-3d
Rattus norvegicus, Enrichr library DrugMatrix

Set type: genes differentially expressed in rat or human cells and tissues after a compound
Resource: https://ntp.niehs.nih.gov/drugmatrix/

Up-regulated or higher (284):
Aadac, Aadat, Abcc2, Abhd14b, Acads, Acsl4, Adhfe1, Auh, Agt, Agxt2, Aifm1, Ak2, Akr1a1, Akr1c14, Akr1d1, Akr7a3, Alb, Aldh6a1, Aox1, Apoc1, Araf, Arf4, Arf5, Armc10, Asgr2,
Tat, Atp5f1a, Atp5mc1, Atp5mf, Azgp1, Baat, Banf1, Bmp1, Bri3, Bsg, Btf3, Btf3l4, C10h5orf15, C17h6orf62-ps1, C9, Ca5a, Cbs, Ccl22, Cct2, Cdip1, Cdo1, Cebpa, Cept1, Cfi, Churc1,
Cited4, Cldn3, Clic2, Clta, Cmpk1, Cpq, Cpt1a, Crot, Cstb, Ctsh, Cxcl12, Cyb5a, Cyp2a2, Cyp2c6, Cyp2u1, Cyp7a1, Cyp8b1, Dapk1, Dars1, Dgat2, Dio1, Dmgdh, Dnaja2, Dpyd, Dram2,
Dstn, Dusp2, Eef1e1, Eef2, Eif2s2, Eif3h, Eif4a1, Eif5, Enpp2, Ephx1, Erlin1, Faap24, Fabp1, Fgb, Fgf9, Fkbp1a, Fmo3, Fmo5, Foxa3, Ftcd, Fth1, Furin, Gabarap, Gc, Gcgr,
Gch1, Gchfr, Gdi2, Ghdc, Gjb1, Glyatl2, Grhpr, Grpel1, Gsta3, Hacl1, Hand1, Hao2, Herpud1, Hhex, Hibadh, Hmgb1, Hnrnpk, Hnrnpm, Hpn, Hsd17b2, Hspa8, Hspb8, Ibsp, Icam1, Inpp4a,
Isyna1, Itih4, Jagn1, Katnbl1, Kcna2, Kdelr1, Klf15, Klf9, Klkb1, Kmt2b, Lamtor2, Lcat, Lmcd1, Lurap1l, Macrod1, Mag, Mbl1, Med25, Mfsd2a, Mgat3, Mgmt, Mgp, Mgst1, Mrpl16, Mrpl43,
Mrpl9, Mrps28, Mrps5, Mtarc1, Mtdh, Mtss1, Mtus1, Mtx2, Naxd, Nifk, Ninj1, Nit2, Nop53, Npm1, Nptxr, Nr3c1, Nrep, Nudt4, Onecut1, Orm1, Osbpl9, P4hb, Pabir1, Paics, Papss1,
Pck1, Pdcd6ip, Pdia5, Perp, Pfkfb1, Pgrmc1, Pigr, Pklr, Plaat3, Plekha6, Polr2i, Pon2, Popdc2, Ppm1a, Ppp1ca, Prdx4, Prelid1, Proc, Psmb4, Ptcd3, Pts, Pxmp2, Rab3ip, Rab5if, Rbis,
Rbm3, Rbp1, Reep6, Retreg1, RGD1561181, RGD1563521, Rheb, Rpl10, Rpl10a, Rpl12, Rpl13a, Rpl23, Rpl29, Rpl32, Rpl35a, Rpl39, Rpl6, Rps10, Rps17, Rps19, Rps20, Rps5, Rps6, Rps7-ps20, Rps8,
Rpsa, Rrp7a, Sars1, Scp2, Sdhd, Sds, Sec23b, Selenop, Selenow, Sephs1, Serpina3m, Serpina3n, Serpind1, Sert1, Slc22a18, Slc37a4, Slc38a3, Slc38a4, Slc40a1, Slpi, Smad5, Sorbs1, Sparc, Srd5a1, Srm,
Srsf11, Stac3, Stard10, SULT1C1, Sult2a1, Tacr1, Tars1, Tbca, Tgoln2, Tmed2, Tmed7, Tmem205, Tmem223, Tmem256, Tnfrsf9, Tomm20, Tpsb2, Tpt1, Tram1, Tsku, Tspan12, Ttn, Ubl3, Ugdh, Ugp2,
Ugt2b15, Unc5a, Uqcrh, Use1, Vps25, Vps51, Wdr12, Zfand6, Zfp354a

Down-regulated or lower (316):
Mif, Sult1e1, Serp1, Dlc1, Cyp51, Acsl3, Manf, Fcna, Srrm2, Psmb3, Hadh, Abcc6, Gnb1, Ldhal1, Wdr83os, G0s2, Hsd3b7, Idi1, Nme2, St3gal6, Ndufb11, Peli1, Id2, Fmc1, Zfp36l1,
Pcsk7, C18h18orf32, Mtarc2, Psmg1, Rnf10, Prdx1, Acta2, Crat, Mvd, Mrpl11, Pfdn5, Atp5f1c, Mtch2, Lrp1, Atf3, Psmc1, HSD3B, Sdc2, Acly, Nupr1, Clec4f, Tmem150a, Gbe1, Haao, Nr1h4,
Retsat, Acaa2, Kctd6, Mrpl17, Slc10a1, Sub1, Ctsf, Manba, Adipor2, Snrnp25, Ppp1r3c, Chac1, Hmga2, Rarres2, Hmgcs1, Dhtkd1, Serpina3c, Lrpprc, Gstt3, Wbp2, Carhsp1, Pemt, Hp, LOC302085, Fabp7,
Tyrobp, Plpp3, Cyp3a18, Mrpl28, RGD1565889, Dpys, Lamtor1, Taldo1, Nsdhl, Laptm4b, Apoe, Pitpnb, Cops9, Serpina10, Sigmar1, Ndufb5, Tst, Hbs1l, C1qb, Rnls, Oaf, C2, Acat1, Ankrd13c, Zfp36,
Ces1c, Psma5, Pgrmc2, Clpx, Alad, Slc7a9, Ephx2, Ip6k1, LOC364802, Pet100, Plk2, Sephs2, Cpeb4, Pnrc1, Cth, Pecr, Fads1, Coa5, Optn, Tmem176a, Decr1, Atp5mc2, Cyp17a1, Osgin1, Fdft1,
Atp5po, Psma4, Lypla1, Ddhd1, G6pc1, Acox1, Hspa5, Pdcd2, Mdh2, Cdc42, Alas2, C3, Anapc5, Rnaset2, Tmem50a, Sar1b, Mrps16, RGD1564906, Gprc5c, Urah, Acox2, Hmgcr, Gck, Txndc15, Psme4,
Arhgef19, Sccpdh, Sult1a1, Gsta2, Rab38, Hspb3, Acaa1b, Pmvk, Slc25a25, Psmc2, Nlgn2, Sec11a, Plekhb1, Gadd45a, Mvk, Fetub, Ndufb7, Sdhb, Bag3, Samm50, Cyp3a23-3a1, Acadvl, Smim14, Cuta, Acadm,
Cops6, C4bpa, Ca3, Psmd11, Ei24, Ebp, Ddc, Nfe2l2, Ehhadh, Parp16, Psmc4, Nit1, Sik1, Cyp1a2, Apoa2, Echs1, Usp3, Cisd3, Cul3, Msmo1, Tuba1b, Dennd2b, Adh1c, Cavin3, Ndufs7,
Jun, Serping1, Ndufb8, Psmd4, Pfdn1, Acadl, Cd302, Pgk1, Prodh1, Fos, Tmem254, Pdia3, Bkgd, Tmem14c, Ubqln1, Rnase4, Hrg, Ndufaf8, Fads2, Prph, Rnf8, Hspe1, Pdia4, Uso1, Depp1,
Slc22a7, Mpc1, Mrfap1, Ctsc, Lypla2, Arg1, Ier2, Mrps23, Tprg1l, Ube2l6, Cd74, Slc22a1, Fbxo9, Chst10, Psma6, Sec22b, Rab17, Atp1b1, Ap2m1, Eif4g2, Cp, Bmal1, Tmem97, Tubb4b, Comt,
Gnmt, Ccdc47, Hmgn1, LOC100125365, Atp5pb, Xpo7, Apoa5, Cyp2c11, Apcs, Fmo1, Asgr1, Ccdc80, Helz2, Gclm, Ccl6, Klf6, C4bpb, Acss2, Gk, Atp5mc3, Serf2, RGD1565157, Itih3, Swi5, Cxcl1,
Prodh2, Mgat4b, Adtrp, C13h1orf115, Fasn, Copz1, Nedd8, Tle5, Pdk4, Ebpl, LOC685548, Avpr1a, Rdh7, Sod1, Me1, Gys2, Cdh1, Sumo3, Myd88, Echdc1, F10, Btg2, Smpd1, Prkd3, Aldh3a2,
Slc6a13, Cyp2c22, Eef1b2, Pttg1ip, Babam2, Erp29, Upb1, Zfp410, Esd, Ndufb10, Sc5d, Cyp2e1, Spp2, Pon1, Ldha, Rcbtb2
